Gene list: CPC014 HA1E 6H-s1014-10.0
Species: Homo sapiens
Database: Enrichr library LINCS L1000 Chem Pert
Set type: genes differentially expressed after treatment with a drug or compound
Resource: https://clue.io/

Up-regulated or higher (76):
- ACTL7A (actin like 7A)
- ADCY9 (adenylate cyclase 9)
- ALDH6A1 (aldehyde dehydrogenase 6 family member A1)
- ARHGEF18 (Rho/Rac guanine nucleotide exchange factor 18)
- AURKA (aurora kinase A)
- BAG3 (BAG cochaperone 3)
- BTF3P11 (basic transcription factor 3 pseudogene 11)
- CACNA1G (calcium voltage-gated channel subunit alpha1 G)
- CADM4 (cell adhesion molecule 4)
- CASC3 (CASC3 exon junction complex subunit)
- CAT (catalase)
- CCT8 (chaperonin containing TCP1 subunit 8)
- CDC14B (cell division cycle 14B)
- CDV3 (CDV3 homolog)
- CHRD (chordin)
- CMAS (cytidine monophosphate N-acetylneuraminic acid synthetase)
- COCH (cochlin)
- CPA2 (carboxypeptidase A2)
- CRYGC (crystallin gamma C)
- CTAG2 (cancer/testis antigen 2)
- CTTN (cortactin)
- DCAF11 (DDB1 and CUL4 associated factor 11)
- DDB1 (damage specific DNA binding protein 1)
- DDX27 (DEAD-box helicase 27)
- DECR1 (2,4-dienoyl-CoA reductase 1)
- DKK3 (dickkopf Wnt signaling pathway inhibitor 3)
- DYNC1LI2 (dynein cytoplasmic 1 light intermediate chain 2)
- EID1 (EP300 interacting inhibitor of differentiation 1)
- FASTKD5 (FASTK mitochondrial RNA regulator 5)
- FLJ42627 (uncharacterized LOC645644)
- GABBR2 (gamma-aminobutyric acid type B receptor subunit 2)
- HDC (histidine decarboxylase)
- HSPG2 (heparan sulfate proteoglycan 2)
- IFNA2 (interferon alpha 2)
- IGHM (immunoglobulin heavy constant mu)
- IMPG1 (interphotoreceptor matrix proteoglycan 1)
- IPO9 (importin 9)
- IPPK (inositol-pentakisphosphate 2-kinase)
- IQCH (IQ motif containing H)
- KCND2 (potassium voltage-gated channel subfamily D member 2)
- KCNQ2 (potassium voltage-gated channel subfamily Q member 2)
- KDM3A (lysine demethylase 3A)
- KDM4B (lysine demethylase 4B)
- KIAA0894
- KIF22 (kinesin family member 22)
- KLF3-AS1 (KLF3 antisense RNA 1)
- KLHL26 (kelch like family member 26)
- KRT31 (keratin 31)
- MATCAP2 (microtubule associated tyrosine carboxypeptidase 2)
- MPP3 (MAGUK p55 scaffold protein 3)
- MRPL24 (mitochondrial ribosomal protein L24)
- NOS3 (nitric oxide synthase 3)
- NOTCH1 (notch receptor 1)
- NPAS1 (neuronal PAS domain protein 1)
- NPAS2 (neuronal PAS domain protein 2)
- NPR1 (natriuretic peptide receptor 1)
- NPRL3 (NPR3 like, GATOR1 complex subunit)
- NPY6RP (neuropeptide Y receptor Y6, pseudogene)
- NR3C1 (nuclear receptor subfamily 3 group C member 1)
- NRP1 (neuropilin 1)
- NRXN2 (neurexin 2)
- NTRK2 (neurotrophic receptor tyrosine kinase 2)
- PATJ (PATJ crumbs cell polarity complex component)
- PHC1 (polyhomeotic homolog 1)
- PKLR (pyruvate kinase L/R)
- PLA2G2E (phospholipase A2 group IIE)
- PPFIBP2 (PPFIB scaffold protein 2)
- PPIA (peptidylprolyl isomerase A)
- PPP1CC (protein phosphatase 1 catalytic subunit gamma)
- PRAMEF11 (PRAME family member 11)
- PRR14 (proline rich 14)
- PSMD10 (proteasome 26S subunit, non-ATPase 10)
- SIRT3 (sirtuin 3)
- TBC1D1 (TBC1 domain family member 1)
- TJAP1 (tight junction associated protein 1)
- XPNPEP2 (X-prolyl aminopeptidase 2)

Down-regulated or lower (47):
- CLEC7A (C-type lectin domain containing 7A)
- SUB1 (SUB1 regulator of transcription)
- ZYX (zyxin)
- ERBIN (erbb2 interacting protein)
- CCNB1 (cyclin B1)
- ZNHIT6 (zinc finger HIT-type containing 6)
- GNAS (GNAS complex locus)
- ZSCAN12 (zinc finger and SCAN domain containing 12)
- DHRS9 (dehydrogenase/reductase 9)
- ARMH3 (armadillo like helical domain containing 3)
- ATP5PD (ATP synthase peripheral stalk subunit d)
- CACNB1 (calcium voltage-gated channel auxiliary subunit beta 1)
- BTG2 (BTG anti-proliferation factor 2)
- HLA-DMA (major histocompatibility complex, class II, DM alpha)
- AKAP13 (A-kinase anchoring protein 13)
- CCDC92 (coiled-coil domain containing 92)
- CARMIL1 (capping protein regulator and myosin 1 linker 1)
- ZNF787 (zinc finger protein 787)
- ILK (integrin linked kinase)
- POLD4 (DNA polymerase delta 4, accessory subunit)
- CEP135 (centrosomal protein 135)
- GHITM (growth hormone inducible transmembrane protein)
- RPN1 (ribophorin I)
- LINC01565 (long independently transcribed non-coding RNA 1565)
- CRX (cone-rod homeobox)
- YJU2 (YJU2 splicing factor homolog)
- CDKN1C (cyclin dependent kinase inhibitor 1C)
- CCR1 (C-C motif chemokine receptor 1)
- GABRR2 (gamma-aminobutyric acid type A receptor subunit rho2)
- C11orf71 (chromosome 11 open reading frame 71)
- CA5BP1 (carbonic anhydrase 5B pseudogene 1)
- ATG3 (autophagy related 3)
- PLSCR1 (phospholipid scramblase 1)
- GABRA4 (gamma-aminobutyric acid type A receptor subunit alpha4)
- C6orf62 (chromosome 6 open reading frame 62)
- CAPN1 (calpain 1)
- PTPN1 (protein tyrosine phosphatase non-receptor type 1)
- ZNHIT3 (zinc finger HIT-type containing 3)
- MSX1 (msh homeobox 1)
- HOMER2 (homer scaffold protein 2)
- ARHGAP25 (Rho GTPase activating protein 25)
- ZNF783 (zinc finger protein 783)
- ZSCAN5A (zinc finger and SCAN domain containing 5A)
- ZNHIT2 (zinc finger HIT-type containing 2)
- C1QBP (complement C1q binding protein)
- ZNF79 (zinc finger protein 79)
- EIF5A (eukaryotic translation initiation factor 5A)
